BRD-K53414658_tivozanib_HEPG2_24_h_1.11_um
Homo sapiens, Harmonizome dataset LINCS L1000 CMAP Signatures of Differentially Expressed Genes for Small Molecules

Set type: small molecule perturbation
Association: gene-small molecule associations by differential expression of gene following small molecule perturbation
Measurement: gene expression by L1000 assay

Increased expression (34):
- 1060P11.3
- AKR1C3 (aldo-keto reductase family 1 member C3)
- ALCAM (activated leukocyte cell adhesion molecule)
- ANXA1 (annexin A1)
- CDC42 (cell division cycle 42)
- CES1 (carboxylesterase 1)
- CYP1B1 (cytochrome P450 family 1 subfamily B member 1)
- DUSP6 (dual specificity phosphatase 6)
- EGR1 (early growth response 1)
- GLIPR1 (GLI pathogenesis related 1)
- GLRX (glutaredoxin)
- GSN (gelsolin)
- IER3 (immediate early response 3)
- IGFBP4 (insulin like growth factor binding protein 4)
- ITGAV (integrin subunit alpha V)
- KLF6 (KLF transcription factor 6)
- KRT18 (keratin 18)
- LGALS3 (galectin 3)
- LTBP3 (latent transforming growth factor beta binding protein 3)
- MS4A3 (membrane spanning 4-domains A3)
- PHLDA1 (pleckstrin homology like domain family A member 1)
- S100A6 (S100 calcium binding protein A6)
- SHC1 (SHC adaptor protein 1)
- SOX4 (SRY-box transcription factor 4)
- SRPX (sushi repeat containing protein X-linked)
- STC2 (stanniocalcin 2)
- TGFBR2 (transforming growth factor beta receptor 2)
- TGM2 (transglutaminase 2)
- TM4SF1 (transmembrane 4 L six family member 1)
- TNS1 (tensin 1)
- TUBA1A (tubulin alpha 1a)
- TUBA4A (tubulin alpha 4a)
- ZMYM2 (zinc finger MYM-type containing 2)
- ZNF274 (zinc finger protein 274)

Decreased expression (42):
ABCD3, ACKR3, ASAP2, AUTS2, BEX4, C6orf62, CD14, CEBPA, CGA, CHAC1, CLEC7A, COL3A1, CSTA, CXCL10, CXCL14, CYFIP2, DAPK1, DCLK1, DLK1, FBN2, FDFT1, FTH1, HLA-DQA1, HMGCS1, HMOX1,
IDO1, MTSS1, NLGN4X, PLEKHA5, PTK2, S100A2, S100A7, SERPINA1, SERPINB3, SPARCL1, SPRED2, SPRR1A, SQLE, TCEAL9, TIMP3, TOX, TRIB2
